# BRD-K64857848_XMD-885_MCF7_24_h_1.11_um

Organism: Homo sapiens
Source: Harmonizome dataset LINCS L1000 CMAP Signatures of Differentially Expressed Genes for Small Molecules
Set type: small molecule perturbation
Association: gene-small molecule associations by differential expression of gene following small molecule perturbation
Measurement: gene expression by L1000 assay

Increased expression (66):
- 1060P11.3
- ADD3 (adducin 3)
- ADGRG2 (adhesion G protein-coupled receptor G2)
- AGL (amylo-alpha-1,6-glucosidase and 4-alpha-glucanotransferase)
- AK1 (adenylate kinase 1)
- ASXL2 (ASXL transcriptional regulator 2)
- ATP10D (ATPase phospholipid transporting 10D (putative))
- BBOX1 (gamma-butyrobetaine hydroxylase 1)
- C1QB (complement C1q B chain)
- CA12 (carbonic anhydrase 12)
- CCL2 (C-C motif chemokine ligand 2)
- CCL5 (C-C motif chemokine ligand 5)
- CCN2 (cellular communication network factor 2)
- CCNA1 (cyclin A1)
- CD24 (CD24 molecule)
- COMP (cartilage oligomeric matrix protein)
- COXFA4L2 (cytochrome c oxidase hypoxia associated subunit FA4L2)
- CPB1 (carboxypeptidase B1)
- CRYAB (crystallin alpha B)
- CYBA (cytochrome b-245 alpha chain)
- DYRK3 (dual specificity tyrosine phosphorylation regulated kinase 3)
- EPHA3 (EPH receptor A3)
- FABP7 (fatty acid binding protein 7)
- FAM3C (FAM3 metabolism regulating signaling molecule C)
- FXYD2 (FXYD domain containing ion transport regulator 2)
- GAS1 (growth arrest specific 1)
- GNB5 (G protein subunit beta 5)
- GRB14 (growth factor receptor bound protein 14)
- H1-2 (H1.2 linker histone, cluster member)
- H2BC21 (H2B clustered histone 21)
- H2BC5 (H2B clustered histone 5)
- H2BC7 (H2B clustered histone 7)
- HDAC9 (histone deacetylase 9)
- HOXA5 (homeobox A5)
- IFITM2 (interferon induced transmembrane protein 2)
- IGHM (immunoglobulin heavy constant mu)
- ISG20 (interferon stimulated exonuclease gene 20)
- LCN2 (lipocalin 2)
- LGALS1 (galectin 1)
- MGP (matrix Gla protein)
- MMP7 (matrix metallopeptidase 7)
- NCAM1 (neural cell adhesion molecule 1)
- NR4A1 (nuclear receptor subfamily 4 group A member 1)
- NRIP3 (nuclear receptor interacting protein 3)
- PCTP (phosphatidylcholine transfer protein)
- PSMB8 (proteasome 20S subunit beta 8)
- RNF128 (ring finger protein 128)
- RPL27A (ribosomal protein L27a)
- RPL37A (ribosomal protein L37a)
- RPL38 (ribosomal protein L38)
- RPS11 (ribosomal protein S11)
- SERPINE2 (serpin family E member 2)
- SIRT3 (sirtuin 3)
- SLPI (secretory leukocyte peptidase inhibitor)
- SNRPE (small nuclear ribonucleoprotein polypeptide E)
- SPP1 (secreted phosphoprotein 1)
- SPRY2 (sprouty RTK signaling antagonist 2)
- SRGN (serglycin)
- TBC1D1 (TBC1 domain family member 1)
- TFAP2A (transcription factor AP-2 alpha)
- TGFBR2 (transforming growth factor beta receptor 2)
- TMEM47 (transmembrane protein 47)
- TXN (thioredoxin)
- TXNIP (thioredoxin interacting protein)
- WFDC2 (WAP four-disulfide core domain 2)
- YBX3 (Y-box binding protein 3)

Decreased expression (71):
- ABAT (4-aminobutyrate aminotransferase)
- ALDH3A2 (aldehyde dehydrogenase 3 family member A2)
- ATF5 (activating transcription factor 5)
- BASP1 (brain abundant membrane attached signal protein 1)
- BPHL (biphenyl hydrolase like)
- BUB1B (BUB1 mitotic checkpoint serine/threonine kinase B)
- C14orf132 (chromosome 14 open reading frame 132)
- CCDC86 (coiled-coil domain containing 86)
- CEACAM5 (CEA cell adhesion molecule 5)
- CHIC2 (cysteine rich hydrophobic domain 2)
- CHL1 (cell adhesion molecule L1 like)
- CHST15 (carbohydrate sulfotransferase 15)
- CKAP4 (cytoskeleton associated protein 4)
- CLPTM1 (CLPTM1 regulator of GABA type A receptor forward trafficking)
- CPE (carboxypeptidase E)
- CREG1 (cellular repressor of E1A stimulated genes 1)
- CSAD (cysteine sulfinic acid decarboxylase)
- CSTA (cystatin A)
- CXCL12 (C-X-C motif chemokine ligand 12)
- DNAJA3 (DnaJ heat shock protein family (Hsp40) member A3)
- DNAJB6 (DnaJ heat shock protein family (Hsp40) member B6)
- EIF5 (eukaryotic translation initiation factor 5)
- ENPP2 (ectonucleotide pyrophosphatase/phosphodiesterase 2)
- FBXL12 (F-box and leucine rich repeat protein 12)
- FXYD3 (FXYD domain containing ion transport regulator 3)
- GJA1 (gap junction protein alpha 1)
- GNAS (GNAS complex locus)
- GOLGA8A (golgin A8 family member A)
- IL1R1 (interleukin 1 receptor type 1)
- IRS2 (insulin receptor substrate 2)
- KLF4 (KLF transcription factor 4)
- LMO3 (LIM domain only 3)
- LUC7L3 (LUC7 like 3 pre-mRNA splicing factor)
- MAF (MAF bZIP transcription factor)
- MAFB (MAF bZIP transcription factor B)
- MAL (mal, T cell differentiation protein (MAL blood group))
- MSLN (mesothelin)
- N4BP2L2 (NEDD4 binding protein 2 like 2)
- NEAT1 (nuclear paraspeckle assembly transcript 1)
- NRGN (neurogranin)
- P4HTM (prolyl 4-hydroxylase, transmembrane)
- PAPSS2 (3'-phosphoadenosine 5'-phosphosulfate synthase 2)
- PCNA (proliferating cell nuclear antigen)
- PDGFRA (platelet derived growth factor receptor alpha)
- PRKACA (protein kinase cAMP-activated catalytic subunit alpha)
- RIN2 (Ras and Rab interactor 2)
- RPL10 (ribosomal protein L10)
- RSRP1 (arginine and serine rich protein 1)
- SCD (stearoyl-CoA desaturase)
- SCG5 (secretogranin V)
- SCGB2A2 (secretoglobin family 2A member 2)
- SEMA3C (semaphorin 3C)
- SERPINA1 (serpin family A member 1)
- SERPINB2 (serpin family B member 2)
- SFTPA2 (surfactant protein A2)
- SGK1 (serum/glucocorticoid regulated kinase 1)
- SHB (SH2 domain containing adaptor protein B)
- SHC1 (SHC adaptor protein 1)
- SLC38A2 (solute carrier family 38 member 2)
- SOX11 (SRY-box transcription factor 11)
- SPARC (secreted protein acidic and cysteine rich)
- SRSF7 (serine and arginine rich splicing factor 7)
- TLR4 (toll like receptor 4)
- TM9SF3 (transmembrane 9 superfamily member 3)
- TNS3 (tensin 3)
- TSPAN8 (tetraspanin 8)
- VCAN (versican)
- WNT5A (Wnt family member 5A)
- ZNF395 (zinc finger protein 395)
- ZNF512B (zinc finger protein 512B)
- ZNF589 (zinc finger protein 589)
